Organism: Homo sapiens
Source: Enrichr library LINCS L1000 Chem Pert
Set type: genes differentially expressed after treatment with a drug or compound
Resource: https://clue.io/

Up-regulated or higher (88):
- IDS (iduronate 2-sulfatase)
- SCNN1A (sodium channel epithelial 1 subunit alpha)
- SULT1C2 (sulfotransferase family 1C member 2)
- PRKCZ (protein kinase C zeta)
- ASMTL (acetylserotonin O-methyltransferase like)
- FDFT1 (farnesyl-diphosphate farnesyltransferase 1)
- SREBF2 (sterol regulatory element binding transcription factor 2)
- DHCR24 (24-dehydrocholesterol reductase)
- NMRK1 (nicotinamide riboside kinase 1)
- NPC2 (NPC intracellular cholesterol transporter 2)
- LPIN1 (lipin 1)
- NSDHL (NAD(P) dependent 3-beta-hydroxysteroid dehydrogenase NSDHL)
- HMGCR (3-hydroxy-3-methylglutaryl-CoA reductase)
- IGF2BP3 (insulin like growth factor 2 mRNA binding protein 3)
- TIMP3 (TIMP metallopeptidase inhibitor 3)
- MAGEA3 (MAGE family member A3)
- GNPDA1 (glucosamine-6-phosphate deaminase 1)
- TFPI (tissue factor pathway inhibitor)
- SQSTM1 (sequestosome 1)
- GPNMB (glycoprotein nmb)
- SOX4 (SRY-box transcription factor 4)
- NUPR1 (nuclear protein 1, transcriptional regulator)
- ASAH1 (N-acylsphingosine amidohydrolase 1)
- ITGB5 (integrin subunit beta 5)
- MSMO1 (methylsterol monooxygenase 1)
- S100P (S100 calcium binding protein P)
- ETV1 (ETS variant transcription factor 1)
- QPRT (quinolinate phosphoribosyltransferase)
- MLPH (melanophilin)
- ASCL1 (achaete-scute family bHLH transcription factor 1)
- VAT1 (vesicle amine transport 1)
- EHD3 (EH domain containing 3)
- SCD (stearoyl-CoA desaturase)
- IDI1 (isopentenyl-diphosphate delta isomerase 1)
- AHNAK2 (AHNAK nucleoprotein 2)
- NEAT1 (nuclear paraspeckle assembly transcript 1)
- SULT1A1 (sulfotransferase family 1A member 1)
- LDLR (low density lipoprotein receptor)
- ANK3 (ankyrin 3)
- FDPS (farnesyl diphosphate synthase)
- BEX3 (brain expressed X-linked 3)
- EBP (EBP cholestenol delta-isomerase)
- LSS (lanosterol synthase)
- COL4A3 (collagen type IV alpha 3 chain)
- FADS1 (fatty acid desaturase 1)
- HSD17B7 (hydroxysteroid 17-beta dehydrogenase 7)
- RALGDS (ral guanine nucleotide dissociation stimulator)
- SC5D (sterol-C5-desaturase)
- SLC1A1 (solute carrier family 1 member 1)
- HMGCS1 (3-hydroxy-3-methylglutaryl-CoA synthase 1)
- FN1 (fibronectin 1)
- LAMP2 (lysosome associated membrane protein 2)
- MAF (MAF bZIP transcription factor)
- KLHL24 (kelch like family member 24)
- EIF1AY (eukaryotic translation initiation factor 1A Y-linked)
- DUSP4 (dual specificity phosphatase 4)
- INSIG1 (insulin induced gene 1)
- ERG28 (ergosterol biosynthesis 28 homolog)
- SLC2A3 (solute carrier family 2 member 3)
- WIPI1 (WD repeat domain, phosphoinositide interacting 1)
- IGHM (immunoglobulin heavy constant mu)
- ST6GAL1 (ST6 beta-galactoside alpha-2,6-sialyltransferase 1)
- GRN (granulin precursor)
- DHCR7 (7-dehydrocholesterol reductase)
- MAGED1 (MAGE family member D1)
- LPCAT1 (lysophosphatidylcholine acyltransferase 1)
- SFTPA2 (surfactant protein A2)
- APOD (apolipoprotein D)
- CTSH (cathepsin H)
- SQLE (squalene epoxidase)
- SARAF (store-operated calcium entry associated regulatory factor)
- ORAI3 (ORAI calcium release-activated calcium modulator 3)
- SFTPB (surfactant protein B)
- FADS2 (fatty acid desaturase 2)
- PSAP (prosaposin)
- CTSB (cathepsin B)
- RNMT (RNA guanine-7 methyltransferase)
- ME1 (malic enzyme 1)
- PBXIP1 (PBX homeobox interacting protein 1)
- WASF3 (WASP family member 3)
- SGK1 (serum/glucocorticoid regulated kinase 1)
- SELENOP (selenoprotein P)
- WDTC1 (WD and tetratricopeptide repeats 1)
- CYP51A1 (cytochrome P450 family 51 subfamily A member 1)
- FGG (fibrinogen gamma chain)
- COBL (cordon-bleu WH2 repeat protein)
- FOXO4 (forkhead box O4)
- SMPDL3A (sphingomyelin phosphodiesterase acid like 3A)

Down-regulated or lower (66):
- PLOD2 (procollagen-lysine,2-oxoglutarate 5-dioxygenase 2)
- CCNF (cyclin F)
- TPX2 (TPX2 microtubule nucleation factor)
- RFC2 (replication factor C subunit 2)
- MYBL2 (MYB proto-oncogene like 2)
- CCNE1 (cyclin E1)
- FEN1 (flap structure-specific endonuclease 1)
- SNRPB (small nuclear ribonucleoprotein polypeptides B and B1)
- DLGAP5 (DLG associated protein 5)
- ZWINT (ZW10 interacting kinetochore protein)
- SERPINE1 (serpin family E member 1)
- SPC25 (SPC25 component of NDC80 kinetochore complex)
- NIBAN1 (niban apoptosis regulator 1)
- RRM1 (ribonucleotide reductase catalytic subunit M1)
- UBE2C (ubiquitin conjugating enzyme E2 C)
- CDC20 (cell division cycle 20)
- RRM2 (ribonucleotide reductase regulatory subunit M2)
- UBE2S (ubiquitin conjugating enzyme E2 S)
- MCL1 (MCL1 apoptosis regulator, BCL2 family member)
- SPDL1 (spindle apparatus coiled-coil protein 1)
- CEP55 (centrosomal protein 55)
- MAD2L1 (mitotic arrest deficient 2 like 1)
- IFRD2 (interferon related developmental regulator 2)
- HERC5 (HECT and RLD domain containing E3 ubiquitin protein ligase 5)
- ATAD2 (ATPase family AAA domain containing 2)
- PBK (PDZ binding kinase)
- CCNE2 (cyclin E2)
- CTPS1 (CTP synthase 1)
- ASF1B (anti-silencing function 1B histone chaperone)
- CENPU (centromere protein U)
- MICAL2 (microtubule associated monooxygenase, calponin and LIM domain containing 2)
- NEK2 (NIMA related kinase 2)
- RAD51 (RAD51 recombinase)
- MMP12 (matrix metallopeptidase 12)
- SPP1 (secreted phosphoprotein 1)
- NCAPG (non-SMC condensin I complex subunit G)
- SMC2 (structural maintenance of chromosomes 2)
- MCM10 (minichromosome maintenance 10 replication initiation factor)
- GINS1 (GINS complex subunit 1)
- CKLF (chemokine like factor)
- PSRC1 (proline and serine rich coiled-coil 1)
- GINS2 (GINS complex subunit 2)
- CENPE (centromere protein E)
- AURKB (aurora kinase B)
- CSE1L (chromosome segregation 1 like)
- MYCBP (MYC binding protein)
- MELK (maternal embryonic leucine zipper kinase)
- RAD51AP1 (RAD51 associated protein 1)
- CDCA8 (cell division cycle associated 8)
- KIF18B (kinesin family member 18B)
- PLK1 (polo like kinase 1)
- POLE3 (DNA polymerase epsilon 3, accessory subunit)
- CDC25A (cell division cycle 25A)
- WSB2 (WD repeat and SOCS box containing 2)
- RNASEH2A (ribonuclease H2 subunit A)
- CENPA (centromere protein A)
- SHCBP1 (SHC binding and spindle associated 1)
- DONSON (DNA replication fork stabilization factor DONSON)
- CCNA2 (cyclin A2)
- MYBL1 (MYB proto-oncogene like 1)
- CDC42 (cell division cycle 42)
- PLAC8 (placenta associated 8)
- CDK1 (cyclin dependent kinase 1)
- TOP2A (DNA topoisomerase II alpha)
- TUBG1 (tubulin gamma 1)
- TMPO (thymopoietin)

Gene list: LJP005 MDAMB231 24H-NVP-AEW541-10
